3-nitropropionic acid-6402
Homo sapiens, Harmonizome dataset CMAP Signatures of Differentially Expressed Genes for Small Molecules

Set type: small molecule perturbation
Association: gene-small molecule associations by differential expression of gene following small molecule perturbation
Measurement: gene expression by microarray

Increased expression (100):
ACO2, ACOT11, ACVR1B, ADAM22, ADAMTS13, ADTRP, AHSP, AIRE, AKAP5, AMPD1, ANGPT4, ATP11A, ATP12A, ATRNL1, AZGP1, BCL3, BRINP2, BUB1, C3orf18, CACNA1G, CAPN2, CD48, CDKN1C, CLIC5, CMKLR2,
COL4A3, CREBBP, CYP4F11, DAPP1, DNM3, DOCK5, DOK1, DSC3, EPM2A, FHL1, GNAS, GNRH2, GOSR2, GPM6A, HLA-DQB1, HNRNPH1, HUWE1, ICAM1, IFI6, ITPR2, JAM3, KCNK5, KRT9, LAT2, LOC100131510,
LOX, LRRC1, MALL, MAPK11, MMP3, MR1, NCALD, NOVA2, NR6A1, PCDHA10, PCDHB3, PDE11A, PIP4K2B, PIP5K1A, PLIN2, PLSCR2, PML, PRKACA, PTK2B, RBP4, RFXAP, RPL10L, RPLP2, RRH, SAFB,
SAFB2, SAG, SCGB2A2, SH2D3A, SLC25A16, SLC52A1, SLC5A2, SLC66A3, SLC7A1, SORBS1, SRPK2, ST3GAL4, SYDE1, TBL1Y, TFAP4, TPM2, TPMT, TREX1, TRIM3, VCX2, VPS13A, VPS33A, WNT16, YTHDC2, ZSCAN2

Decreased expression (98):
A4GNT, ABCC2, ADAM2, ADAMTS12, ADGRB2, ADGRD2, ART1, ATP1A3, ATP6V1G2, BLNK, BTBD8, BTK, CACNG3, CCDC69, CCDC71, CD79B, CDO1, CFH, CHST10, CLCA3P, CLCN6, CLSTN3, COL15A1, COXFA4L2, CPA2,
CPLANE1, CSDC2, CSF1R, CYLC2, DEF6, DMRT1, DNAJA4, EPX, ERN1, FGD1, FHIT, GAMT, GARNL3, GPR15, GRM2, HCN4, HLA-DPB1, HP, HSPA1L, IL11RA, IL2RB, IL2RG, ITGA8, ITM2C, KCNK2,
KCNN1, KCNS1, KHDRBS3, LILRA6, MADCAM1, MDM4, NEIL1, NRTN, NTN1, NTRK1, OR2F1, OSMR, PACC1, PDE12, PEX5L, PHEX, PHOX2A, PLA2G2A, PLCD1, PODNL1, POF1B, PSAT1, PTPRS, QPCT, RAI2,
RDH16, RHBG, SDS, SERPINF2, SLC17A2, SLC35G2, SLC5A12, SP1, STAC, TAC3, TNFRSF11A, TNFRSF13B, TRAIP, TRMT9B, TUBA4B, TUBB2B, TUBB7P, VIPR1, VPREB3, XYLT1, ZNF506, ZNF695, ZNF701
